Organism: Homo sapiens
Source: Harmonizome dataset LINCS L1000 CMAP Signatures of Differentially Expressed Genes for Small Molecules
Set type: small molecule perturbation
Association: gene-small molecule associations by differential expression of gene following small molecule perturbation
Measurement: gene expression by L1000 assay

Increased expression (204):
TNNC1, DDIT4, H1-2, CAV2, ADIRF, PTX3, PPP1R15A, AKT3, NELL2, CD52, PRSS8, RDH11, GSTA1, EMP1, CD24, PRKAR2B, PCK1, SELENOP, NRGN, 1060P11.3, SPINT2, VEGFA, CLIC5, GSN, NEFL,
MT1E, MT1G, OLFM1, MMP9, PCLO, IDO1, ALCAM, CAV1, FRZB, RGS4, CNPY3, PRNP, MOK, OLFML2A, CLC, LMO4, IRF8, UCHL1, NR4A1, CDH1, IFI27, KRT23, TNNT1, CAP2, DDC,
EGR2, SERPINA1, SCD, OLFM4, GULP1, CCN2, EZR, CYB5A, FASTKD5, LDLR, CRABP2, CD36, DPT, XIST, SST, ARG2, H2BC4, RTN1, ENPP4, LGALS2, AREG, MAOA, PDZK1, CFD, S100A9,
LPL, NEDD4L, HBEGF, MME, IDS, EPB41L2, NFIL3, SCPEP1, APOB, H2BC9, FOS, LDB2, CPE, ASS1, PDE2A, DEFA4, ABAT, AP2B1, IFT57, GADD45B, RGCC, FOLR1, CCN1, LTF, ATF3,
OLFML3, TUSC3, BHLHE40, MYOT, CDKN1C, TIPARP, CSTA, CCNL1, SERPINA3, IGFBP2, SFRP1, SCG2, SEZ6L2, MAOB, KLF10, APOD, KRT19, COCH, ZFP36, LY96, TPD52, KRT5, PSENEN, RGS2, APLP2,
CYP1B1, BPI, CEACAM8, TUBB2A, THBS1, INSIG1, MLF1, STC2, RAD23B, CTSZ, CHI3L1, FGG, CDC42, SHANK2, BANK1, NRIP1, APOA1, FKBP1A, IGF2BP3, CXCL9, LTA4H, H2BC5, EGR1, SERPINF1, GREB1,
LDOC1, FABP4, ACP3, SCGB1A1, WASF1, GADD45A, TRIB3, EFEMP1, GLUL, CRABP1, EGR3, ACOT7, ASNS, EPHX1, CXCL13, H2BC21, H1-0, FOSB, TNS1, CA2, PLCB1, A2M, NR4A2, SLC2A5, TSC22D3,
RGS5, PEG10, TXNIP, SDC2, MSMB, CCK, RLN1, ALDOB, H2BC8, EIF5A, SLPI, PRG2, ISL1, RIOK3, S100A8, PITX1, HMGCS1, H2AC6, ARPP19, PRSS21, SLC7A7, IGFBP7, GEM, PTH2R, IER3,
ETS2, CD40, PRTN3, SPARCL1

Decreased expression (172):
ABLIM1, ADO, ALDH3B2, AMIGO2, APPBP2, ARL4C, ASPH, ATP13A3, ATP6V0E1, ATP8B1, AURKA, BASP1, BHLHE41, BLM, BLMH, BMERB1, C1QTNF3, C2CD2, C2CD5, CANT1, CARMIL1, CASP3, CASP6, CASP7, CBR3,
CCNA2, CCNE1, CCNE2, CCNF, CD44, CD58, CDC25A, CDC25B, CDCA4, CEACAM5, CEMIP2, CLPX, COG2, CPB1, CRK, CRTC3, CTPS1, CXCL5, DAPK1, DDX17, DDX28, DDX3Y, DIXDC1, DNAJA1, DNAJB1,
DOCK10, DOCK9, EIF1AY, ENC1, EPN2, ERBB2, ERMP1, ETV5, EXPH5, FBXO21, FCGBP, FEN1, FNDC3B, GALNT6, GALNT7, GAS1, GLCE, GPSM2, GPX2, GREM1, GRWD1, H2AX, HMGA2, HMGCR, HOXA5,
HOXC10, HOXC6, HSPA1A, HSPA2, HSPA8, ID2, IGF1R, IL20RA, IL6R, IQGAP2, IRF2, IRF4, JADE2, KANK1, KDM5D, KEAP1, KIF2C, KRT18, KRT20, LCMT2, LEFTY1, LOC100272216, LRP4, LRRC41, LYPD3,
MAF, MAN1C1, MAP3K5, MARCKSL1, MED13, MMP3, MRPS30, MRPS35, MTCL1, MYB, MYCN, NAA38, NAE1, NOTCH1, NRN1, NUP62, PFKP, PGRMC2, PIK3C2B, PIP, PLS3, PON2, POSTN, PPFIBP2, PPIF,
PROM1, PRPF4, PSD3, RECQL, RIN2, RPA3, RPS4Y1, RRS1, RUNX3, S100A11, SACS, SCGB2A2, SCYL3, SHQ1, SKP2, SLC20A1, SLC24A3, SLC25A13, SLC2A10, SLC38A1, SLC38A2, SLC7A11, SOX4, SPATA20, SRSF2,
SUV39H1, SUZ12, SYNCRIP, SYNJ2, TBC1D31, TBL1X, TBP, TJP2, TLCD3A, TMEM97, TNC, TOP2A, TOX3, TRD, TRDV3, TRIL, TRPS1, TSEN2, UMPS, VAV3, WNT5A, ZNF451

Gene set: BRD-K54233340_Dorsomorphin dihydrochloride_HCC515_6.0_h_10.0_um
